Organism: Homo sapiens
Source: Harmonizome dataset CMAP Signatures of Differentially Expressed Genes for Small Molecules
Set type: small molecule perturbation
Association: gene-small molecule associations by differential expression of gene following small molecule perturbation
Measurement: gene expression by microarray

Increased expression (99):
RAD54L2, NLRP1, TPCN1, NOX1, HIC2, DDAH2, MAPKAPK2, ATP1B1, BSDC1, BTN3A1, PLEKHM1, PSMD11, PCNX2, WIPF2, PRR7, RPS6KA4, DCTN1, NAA60, ICOSLG, TSC22D4, IGHMBP2, ADA2, TCFL5, TBCD, SFXN3,
RBM42, SLF2, LAX1, CAPN2, SMAD7, ARID1A, INPP1, ESRRA, CREM, ARHGEF1, LTB4R, ST14, ZBTB22, CBX6, FHOD1, CDC25A, ARL4D, PEX3, SIN3B, ZNF276, JAK2, MTFR1, PDLIM7, FBXL18, CCDC106,
AFDN, PAPSS2, MCRS1, PTAFR, MLLT10, FLII, PFDN1, ASB8, FLNB, MTA1, PLCG1, PLIN2, NR2C1, BAHCC1, SZT2, GLP1R, SIPA1, SLC15A3, CLOCK, GPR137, TRPC1, DDX31, FGF2, POLM, INTS1,
RGS19, LSS, TRPV6, USP20, PYGB, IQSEC2, FBXL6, NKTR, GGT1, MYL5, TTC23, EGR2, LATS1, GAB1, DHX30, SHMT1, PCNX1, GCFC2, SIK3, LINC00597, TMEM144, TBC1D4, CIZ1, ITSN1

Decreased expression (97):
- CDKL3 (cyclin dependent kinase like 3)
- H1-4 (H1.4 linker histone, cluster member)
- DGAT1 (diacylglycerol O-acyltransferase 1)
- RAB13 (RAB13, member RAS oncogene family)
- RHBDF1 (rhomboid 5 homolog 1)
- TAGLN (transgelin)
- ZNF219 (zinc finger protein 219)
- FOXC1 (forkhead box C1)
- UBE2NL (ubiquitin conjugating enzyme E2 N like (gene/pseudogene))
- NNAT (neuronatin)
- NOCT (nocturnin)
- FAM131A (family with sequence similarity 131 member A)
- SYNC (syncoilin, intermediate filament protein)
- PGGT1B (protein geranylgeranyltransferase type I subunit beta)
- DENND1C (DENN domain containing 1C)
- SLC25A23 (solute carrier family 25 member 23)
- ERN1 (endoplasmic reticulum to nucleus signaling 1)
- RAB35 (RAB35, member RAS oncogene family)
- LILRA6 (leukocyte immunoglobulin like receptor A6)
- IFNA14 (interferon alpha 14)
- AGMAT (agmatinase (putative))
- PRKAB2 (protein kinase AMP-activated non-catalytic subunit beta 2)
- ZNF862 (zinc finger protein 862)
- VPS33A (VPS33A core subunit of CORVET and HOPS complexes)
- LTBP2 (latent transforming growth factor beta binding protein 2)
- CASZ1 (castor zinc finger 1)
- ZNF552 (zinc finger protein 552)
- DGKE (diacylglycerol kinase epsilon)
- ELOA2 (elongin A2)
- LZTS3 (leucine zipper tumor suppressor family member 3)
- SLAMF7 (SLAM family member 7)
- TRAPPC14 (trafficking protein particle complex subunit 14)
- ZNF816 (zinc finger protein 816)
- EHD3 (EH domain containing 3)
- FLT4 (fms related receptor tyrosine kinase 4)
- TBC1D17 (TBC1 domain family member 17)
- RNF126P1 (ring finger protein 126 pseudogene 1)
- MAPK8 (mitogen-activated protein kinase 8)
- DNM3 (dynamin 3)
- CLCN5 (Cl-/H+ antiporter 5)
- ZNF286A (zinc finger protein 286A)
- CTSF (cathepsin F)
- AFF4 (ALF transcription elongation factor 4)
- TNNT1 (troponin T1, slow skeletal type)
- MACF1 (microtubule actin crosslinking factor 1)
- SYNDIG1 (synapse differentiation inducing 1)
- CEP97 (centrosomal protein 97)
- MTHFSD (methenyltetrahydrofolate synthetase domain containing)
- NOD2 (nucleotide binding oligomerization domain containing 2)
- ELSPBP1 (epididymal sperm binding protein 1)
- ARG1 (arginase 1)
- SPATA2L (spermatogenesis associated 2 like)
- RPS15A (ribosomal protein S15a)
- MAGOH2P (mago homolog 2, pseudogene)
- GEMIN8 (gem nuclear organelle associated protein 8)
- H2AC14 (H2A clustered histone 14)
- MTNAP1 (mitochondrial nucleoid associated protein 1)
- GDAP1 (ganglioside induced differentiation associated protein 1)
- FER (FER tyrosine kinase)
- APOBEC2 (apolipoprotein B mRNA editing enzyme catalytic subunit 2)
- SNAPC2 (small nuclear RNA activating complex polypeptide 2)
- SLC7A2 (solute carrier family 7 member 2)
- MBTPS2 (membrane bound transcription factor peptidase, site 2)
- NPFFR1 (neuropeptide FF receptor 1)
- ALOX12 (arachidonate 12-lipoxygenase, 12S type)
- EXOSC1 (exosome component 1)
- RPL32 (ribosomal protein L32)
- PLA2G1B (phospholipase A2 group IB)
- KCNS1 (potassium voltage-gated channel modifier subfamily S member 1)
- SCUBE3 (signal peptide, CUB domain and EGF like domain containing 3)
- TMBIM1 (transmembrane BAX inhibitor motif containing 1)
- NKX3-2 (NK3 homeobox 2)
- CNR2 (cannabinoid receptor 2)
- STAG3L4 (STAG3 cohesin complex component like 4 (pseudogene))
- TCTN2 (tectonic family member 2)
- HP (haptoglobin)
- SALL2 (spalt like transcription factor 2)
- ZNF493 (zinc finger protein 493)
- RSPH14 (radial spoke head 14 homolog)
- CCDC85C (coiled-coil domain containing 85C)
- PLSCR4 (phospholipid scramblase 4)
- QSER1 (glutamine and serine rich 1)
- DNAJA4 (DnaJ heat shock protein family (Hsp40) member A4)
- LPAR4 (lysophosphatidic acid receptor 4)
- PIK3R2 (phosphoinositide-3-kinase regulatory subunit 2)
- FBXO31 (F-box protein 31)
- BGLAP (bone gamma-carboxyglutamate protein)
- FDXR (ferredoxin reductase)
- SP1 (Sp1 transcription factor)
- SCD5 (stearoyl-CoA desaturase 5)
- CCL27 (C-C motif chemokine ligand 27)
- CORT (cortistatin)
- ALS2CL (ALS2 C-terminal like)
- DNAH17 (dynein axonemal heavy chain 17)
- ARL15 (ARF like GTPase 15)
- TNFSF9 (TNF superfamily member 9)
- MAP6D1 (MAP6 domain containing 1)

Gene set: ozagrel-2942
